Organism: Homo sapiens
Source: Harmonizome dataset Carcinogenome Chemical Perturbation Carcinogenicity Signatures
Set type: small molecule perturbation
Association: gene-small molecule perturbation associations by differential expression of gene following small molecule perturbation
Measurement: gene expression by L1000 assay

Increased expression (49):
- RRS1 (regulator of ribosome synthesis 1)
- INPP4B (inositol polyphosphate-4-phosphatase type II B)
- DENND2D (DENN domain containing 2D)
- CNPY3 (canopy FGF signaling regulator 3)
- CASP2 (caspase 2)
- TIAM1 (TIAM Rac1 associated GEF 1)
- CCL2 (C-C motif chemokine ligand 2)
- MTA2 (metastasis associated 1 family member 2)
- DCUN1D4 (defective in cullin neddylation 1 domain containing 4)
- CEPT1 (choline/ethanolamine phosphotransferase 1)
- TIPARP (TCDD inducible poly(ADP-ribose) polymerase)
- SSR3 (signal sequence receptor subunit 3)
- PPP3R1 (protein phosphatase 3 regulatory subunit B, alpha)
- MDM4 (MDM4 regulator of p53)
- HNRNPL (heterogeneous nuclear ribonucleoprotein L)
- SOCS2 (suppressor of cytokine signaling 2)
- RBBP5 (RB binding protein 5, histone lysine methyltransferase complex subunit)
- ATP13A1 (ATPase 13A1)
- CEL (carboxyl ester lipase)
- GPRC5C (G protein-coupled receptor class C group 5 member C)
- STATH (statherin)
- CEBPD (CCAAT enhancer binding protein delta)
- NECTIN4 (nectin cell adhesion molecule 4)
- CAPN1 (calpain 1)
- PLPP6 (phospholipid phosphatase 6)
- HNRNPH1 (heterogeneous nuclear ribonucleoprotein H1)
- MAP3K1 (mitogen-activated protein kinase kinase kinase 1)
- DRAP1 (DR1 associated protein 1)
- HPCAL1 (hippocalcin like 1)
- LPO (lactoperoxidase)
- CENPE (centromere protein E)
- EIF2S3 (eukaryotic translation initiation factor 2 subunit gamma)
- VASP (vasodilator stimulated phosphoprotein)
- ATP6V0B (ATPase H+ transporting V0 subunit b)
- SBNO1 (strawberry notch homolog 1)
- ELF2 (E74 like ETS transcription factor 2)
- NMU (neuromedin U)
- RBKS (ribokinase)
- ZNF318 (zinc finger protein 318)
- CCNE2 (cyclin E2)
- STT3A (STT3 oligosaccharyltransferase complex catalytic subunit A)
- PYGM (glycogen phosphorylase, muscle associated)
- EBLN2 (endogenous Bornavirus like nucleoprotein 2)
- PAFAH1B2 (platelet activating factor acetylhydrolase 1b catalytic subunit 2)
- AKAP12 (A-kinase anchoring protein 12)
- NRTN (neurturin)
- CNN1 (calponin 1)
- FABP6 (fatty acid binding protein 6)
- NIBAN1 (niban apoptosis regulator 1)

Decreased expression (45):
- GRWD1 (glutamate rich WD repeat containing 1)
- PPP2R5E (protein phosphatase 2 regulatory subunit B'epsilon)
- HACD3 (3-hydroxyacyl-CoA dehydratase 3)
- HOXA5 (homeobox A5)
- HEATR1 (HEAT repeat containing 1)
- ERC2 (ELKS/RAB6-interacting/CAST family member 2)
- TBCE (tubulin folding cofactor E)
- NRIP1 (nuclear receptor interacting protein 1)
- RBM34 (RNA binding motif protein 34)
- TOMM20 (translocase of outer mitochondrial membrane 20)
- COMMD9 (COMM domain containing 9)
- ACAA1 (acetyl-CoA acyltransferase 1)
- PRR13 (proline rich 13)
- BCAS1 (brain enriched myelin associated protein 1)
- NAT10 (N-acetyltransferase 10)
- MAPKAPK3 (MAPK activated protein kinase 3)
- GGPS1 (geranylgeranyl diphosphate synthase 1)
- CLPX (caseinolytic mitochondrial matrix peptidase chaperone subunit X)
- CTSE (cathepsin E)
- FAM169A (family with sequence similarity 169 member A)
- PPIP5K2 (diphosphoinositol pentakisphosphate kinase 2)
- RPS5 (ribosomal protein S5)
- NRN1 (neuritin 1)
- SCN1A (sodium voltage-gated channel alpha subunit 1)
- TRIP4 (thyroid hormone receptor interactor 4)
- ZWILCH (zwilch kinetochore protein)
- PTK6 (protein tyrosine kinase 6)
- ALOX15B (arachidonate 15-lipoxygenase type B)
- HABP4 (hyaluronan binding protein 4)
- NCAM2 (neural cell adhesion molecule 2)
- PCCB (propionyl-CoA carboxylase subunit beta)
- EPHA4 (EPH receptor A4)
- PCDH17 (protocadherin 17)
- CDH15 (cadherin 15)
- CD81 (CD81 molecule)
- SKIC3 (SKI3 subunit of superkiller complex)
- GALT (galactose-1-phosphate uridylyltransferase)
- COL5A2 (collagen type V alpha 2 chain)
- TMEM176B (transmembrane protein 176B)
- PDHX (pyruvate dehydrogenase complex component X)
- GMFG (glia maturation factor gamma)
- GNPAT (glyceronephosphate O-acyltransferase)
- HPD (4-hydroxyphenylpyruvate dioxygenase)
- CD59 (CD59 molecule (CD59 blood group))
- EIF6 (eukaryotic translation initiation factor 6)

Set: CRCGN015_MCF10A.TP53.M_24H:I24
tryptophan 11.22 um perturbation at 24 h in MCF10A.TP53.M (Carcinogenome)
